trichostatin A-2721
Homo sapiens, Harmonizome dataset CMAP Signatures of Differentially Expressed Genes for Small Molecules

Set type: small molecule perturbation
Association: gene-small molecule associations by differential expression of gene following small molecule perturbation
Measurement: gene expression by microarray

Increased expression (99):
KIF5C, TRIM62, INPP4B, GABARAPL1, PRKAR2B, CDO1, LAMP1, KLC2, MAL, LRRC37BP1, EPAS1, CCDC28B, PFN2, EFNA5, STAT4, CHRM3, FAS, POU4F1, ITGA7, NXN, GCH1, PLS1, DDAH2, DNMBP, RAD51B,
SIGLEC7, MPZL1, HPSE, STAP1, ABCG1, DNAJC6, EFEMP2, SYNM, HSPA2, TBC1D16, RGL1, FOXC1, DHRS9, PGBD5, SERPINI1, BEGAIN, RNASE4, IFI6, HOXA1, ZC2HC1A, CDKN1C, ALK, SHMT1, AMPH, DAB2,
GABRA4, ANG, HECW1, DKK2, PAX5, TUFT1, RIMS3, TNIK, ETV1, BIN1, BIK, MYH14, ATP6V1G2, MYO1E, CD48, LEF1, COPZ2, TPMT, CEP70, HERC5, CREB3L1, STON1, RUBCNL, CTNNA2, NLRP1,
ITIH4, LHX2, MAMLD1, ECI2, FKBP1B, MARCKS, TUBB2A, DSP, FOXO1, EXPH5, RAB11FIP5, LOC730101, THAP10, CD59, RAB6B, NEDD4L, SGCE, IL3RA, NCAM1, IFT27, PKIG, TAOK2, KMO, FAM13A

Decreased expression (97):
- ABCC6 (ATP binding cassette subfamily C member 6)
- APBB1IP (amyloid beta precursor protein binding family B member 1 interacting protein)
- APOBEC3C (apolipoprotein B mRNA editing enzyme catalytic subunit 3C)
- ASGR2 (asialoglycoprotein receptor 2)
- BAHCC1 (BAH domain and coiled-coil containing 1)
- BMP15 (bone morphogenetic protein 15)
- C5 (complement C5)
- CBX7 (chromobox 7)
- CCT6B (chaperonin containing TCP1 subunit 6B)
- CHAC1 (ChaC glutathione specific gamma-glutamylcyclotransferase 1)
- CORT (cortistatin)
- CRYGC (crystallin gamma C)
- CTDNEP1 (CTD nuclear envelope phosphatase 1)
- CYP7B1 (cytochrome P450 family 7 subfamily B member 1)
- DEAF1 (DEAF1 transcription factor)
- DECR2 (2,4-dienoyl-CoA reductase 2)
- DSPP (dentin sialophosphoprotein)
- DZANK1 (double zinc ribbon and ankyrin repeat domains 1)
- EEF1AKMT3 (EEF1A lysine methyltransferase 3)
- ELOA2 (elongin A2)
- EPHB6 (EPH receptor B6)
- FAM120C (family with sequence similarity 120 member C)
- FKBP9 (FKBP prolyl isomerase 9)
- FLT4 (fms related receptor tyrosine kinase 4)
- GMIP (GEM interacting protein)
- GNG4 (G protein subunit gamma 4)
- GPC3 (glypican 3)
- GPR27 (G protein-coupled receptor 27)
- GRIP2 (glutamate receptor interacting protein 2)
- GSTT1 (glutathione S-transferase theta 1)
- GSTZ1 (glutathione S-transferase zeta 1)
- GTF2I (general transcription factor IIi)
- H2AC13 (H2A clustered histone 13)
- H2AC8 (H2A clustered histone 8)
- H3C2 (H3 clustered histone 2)
- HERC6 (HECT and RLD domain containing E3 ubiquitin protein ligase family member 6)
- HROB (homologous recombination factor with OB-fold)
- IL2 (interleukin 2)
- INF2 (inverted formin 2)
- KHDRBS3 (KH RNA binding domain containing, signal transduction associated 3)
- KIF17 (kinesin family member 17)
- LNPEP (leucyl and cystinyl aminopeptidase)
- LOC257152
- MAB21L1 (mab-21 like 1)
- MBTPS2 (membrane bound transcription factor peptidase, site 2)
- MEP1B (meprin A subunit beta)
- MINAR1 (membrane integral NOTCH2 associated receptor 1)
- MLPH (melanophilin)
- MOCS3 (molybdenum cofactor synthesis 3)
- MTSS2 (MTSS I-BAR domain containing 2)
- NAG18
- NEUROD4 (neuronal differentiation 4)
- NNAT (neuronatin)
- NOD2 (nucleotide binding oligomerization domain containing 2)
- NR1D2 (nuclear receptor subfamily 1 group D member 2)
- OR2F1 (olfactory receptor family 2 subfamily F member 1)
- OR7E156P (olfactory receptor family 7 subfamily E member 156 pseudogene)
- PCDH12 (protocadherin 12)
- PDK4 (pyruvate dehydrogenase kinase 4)
- PIPOX (pipecolic acid and sarcosine oxidase)
- PKD2L2 (polycystin 2 like 2, transient receptor potential cation channel)
- PLA2G1B (phospholipase A2 group IB)
- PLCB4 (phospholipase C beta 4)
- PMF1 (polyamine modulated factor 1)
- PRDM1 (PR/SET domain 1)
- PREX2 (phosphatidylinositol-3,4,5-trisphosphate dependent Rac exchange factor 2)
- PYGB (glycogen phosphorylase B)
- REC8 (REC8 meiotic cohesin complex component)
- RECQL4 (RecQ like helicase 4)
- RHBDD3 (rhomboid domain containing 3)
- RNF126P1 (ring finger protein 126 pseudogene 1)
- RUSC2 (RUN and SH3 domain containing 2)
- S1PR4 (sphingosine-1-phosphate receptor 4)
- SCGB2A2 (secretoglobin family 2A member 2)
- SLC43A1 (solute carrier family 43 member 1)
- SLC7A9 (solute carrier family 7 member 9)
- SPATA1 (spermatogenesis associated 1)
- SPINK2 (serine peptidase inhibitor Kazal type 2)
- SPTLC3 (serine palmitoyltransferase long chain base subunit 3)
- SULT1B1 (sulfotransferase family 1B member 1)
- TAF4B (TATA-box binding protein associated factor 4b)
- TAS2R10 (taste 2 receptor member 10)
- TEAD3 (TEA domain transcription factor 3)
- TET3 (tet methylcytosine dioxygenase 3)
- TMC5 (transmembrane channel like 5)
- TMEM209 (transmembrane protein 209)
- TPM3 (tropomyosin 3)
- TPRA1 (transmembrane protein adipocyte associated 1)
- TRPV1 (transient receptor potential cation channel subfamily V member 1)
- TTC27 (tetratricopeptide repeat domain 27)
- UNG (uracil DNA glycosylase)
- USP5 (ubiquitin specific peptidase 5)
- WDR6 (WD repeat domain 6)
- XAF1 (XIAP associated factor 1)
- YJU2 (YJU2 splicing factor homolog)
- ZNF34 (zinc finger protein 34)
- ZNF749 (zinc finger protein 749)
